Organism: Homo sapiens
Source: Harmonizome dataset LINCS L1000 CMAP Chemical Perturbation Consensus Signatures
Set type: small molecule perturbation
Association: gene-small molecule associations by differential expression of gene following small molecule perturbation
Measurement: gene expression by L1000 assay

Increased expression (152):
PSRC1, HMGB1, AKAP5, ARL6IP5, TMEM209, XAF1, IFIT5, MRPL22, GEMIN6, IFNG, MRPL57, DEPDC1, RNASEH2B, APOBEC3G, GADD45GIP1, LATS1, PTPRCAP, C9orf40, APIP, TRIM13, NCR3, SLC19A4P, PSMB9, KRR1, CUTC,
GATA2, CEP295, POLR3K, EXOSC2, CD244, LINC02249, COA3, SYTL2, TIMM50, ZMYM6, BCKDHB, KPNA3, THAP11, CD48, GLMN, PTPN22, SLC14A1, SLIRP, SPIN2A, KLF5, RNLS, ST6GALNAC2, MRPL35, OSGEPL1, NDUFA7,
BAG2, SMIM8, PFN2, PIK3R1, SP4, CYBA, TRIM48, ATP5PO, SLC25A12, BCS1L, KIT, CCNB1, MAIP1, CYP2R1, CD84, RAB27A, FASTKD1, C3orf18, CST7, ATF7, TRIM14, AURKA, POLE3, SFXN1, PRIM2,
TUBD1, LINC00472, MIS18BP1, ANKRD36, ENTR1, TIMM10, STOML2, RTP4, RSAD2, RAG2, NUDT21, ASB13, GSTCD, BUB1, NTHL1, ANP32A, CXCR6, LSM2, HSPA14, TAS2R4, TMEM126B, EXTL2, BRD3OS, MRPL48, MRPL17,
ABCB7, PUS7L, DHRS7B, PIN4, POU4F2, C19orf53, NDUFB1, TDRD3, TFEC, LDHB, NUP155, TFB1M, DRD1, UNC5C, SUV39H2, KIF18B, FLT3LG, SNRPF, ACP6, PLAAT4, ZNF43, PTGDR, GPR65, TCP10L, ANAPC15,
MRPL40, MRAP, GNL3L, STAT4, DDX60, IFIT1, CD53, FARSA, NT5C3A, FASLG, KCNJ12, TMLHE, RRAGB, ANAPC1, PTCD2, RPL26L1, ATP8B4, MCTP2, GM2A, DSCC1, MRPS34, PRSS23, PAX2, CDK8, DLEU1,
IL2RB, CIAPIN1

Decreased expression (151):
ARID5B, TRIB1, TSC22D3, BACH1, PELI1, HSPA6, HIVEP1, HERPUD1, MNT, KLF6, NRIP1, GARS1, LDLR, MCL1, XBP1, PFKFB3, PPP1R15A, ATF3, BHLHE40, KIAA0513, CDV3, NFIL3, SREBF2, SYNE2, ADGRG1,
HMGCS1, HSP90B1, MRTFA, PSAP, INHBE, RNMT, CEMIP2, JMJD1C, MAFF, NEDD9, HBEGF, BTG1, SEL1L, PLAUR, AACS, MEX3C, CYP51A1, SLC3A2, CD36, NDEL1, FEM1C, ZFAND5, IFRD1, ATP6V0C, HYOU1,
JUND, SPTBN2, HNRNPDL, PIM1, PER2, KLF10, CHSY1, TIAM1, NDRG1, HSPA5, ATF4, GOLGB1, ARHGEF2, RND3, TUFT1, TPR, DNAJB2, SPTLC2, KDM3A, UGDH, SEC31A, ATP2B1, HBP1, TMEM151B, HSPA13,
CEBPG, SERPINE1, GAS7, EGR3, ITIH5, RGS2, SMOX, ZNF212, KLF11, NUPR1, LAMA3, EIF1, ERP29, CHAC1, MCM2, CEBPB, KDM7A, MEF2A, NOL3, SH3BP5, SLC1A4, BCL10, YY1AP1, SPSB1, PLK3,
NPTX2, ATOSB, HMGCR, ZFP36, BAG3, COL5A3, CSGALNACT2, SLIT1, EEIG1, MAPKAPK2, CHIC2, NR4A1, SLC19A2, GCC1, DDIT4, GAL3ST1, SPATA2L, TMEM39A, MEF2D, FILIP1L, KDM6B, MARF1, DNAJB1, ZXDC, DPYSL2,
ASNS, VNN2, WASF2, PRRC2C, TPP1, MAP1S, PDGFB, YTHDC1, OCRL, PELI2, HECA, ABL2, TTC17, C5AR1, LIF, RPS27, PRR36, LSR, YIPF3, EP300, SERINC1, OS9, SNRK, PCSK5, ZNF473,
EIF4A2

Gene set: BRD-K46401069
